Set: Genes Down-Regulated In Expression In 12 Mon YAC128 HD Mice GSE18551
Species: Mus musculus
Database: Enrichr library HDSigDB Mouse 2021
Study: GSE18551
Set type: gene signatures collected for Huntington's disease research
Resource: https://www.hdinhd.org/

Genes (90):
- Fbxo22 (F-box protein 22)
- Tbl1x (transducin beta like 1 X-linked)
- Gnas (GNAS complex locus)
- Slc1a2 (solute carrier family 1 (glial high affinity glutamate transporter), member 2)
- Dclk1 (doublecortin-like kinase 1)
- Ncoa7 (nuclear receptor coactivator 7)
- Ppp1r9a (protein phosphatase 1, regulatory subunit 9A)
- Sesn2 (sestrin 2)
- Ackr4 (atypical chemokine receptor 4)
- Fras1 (Fraser extracellular matrix complex subunit 1)
- Actn2 (actinin alpha 2)
- Cacna1a (calcium channel, voltage-dependent, P/Q type, alpha 1A subunit)
- Ddit4l (DNA-damage-inducible transcript 4-like)
- Plxnd1 (plexin D1)
- Slc6a1 (solute carrier family 6 (neurotransmitter transporter, GABA), member 1)
- Fancm (Fanconi anemia, complementation group M)
- Glipr1 (GLI pathogenesis related 1)
- Zmiz1 (zinc finger, MIZ-type containing 1)
- Thoc1 (THO complex 1)
- Gnl2 (guanine nucleotide binding protein nucleolar 2)
- Fzd4 (frizzled class receptor 4)
- Rsl1d1 (ribosomal L1 domain containing 1)
- Mphosph9 (M-phase phosphoprotein 9)
- Spire1 (spire type actin nucleation factor 1)
- Akap10 (A kinase anchor protein 10)
- Lins1 (lines homolog 1)
- Clasp2 (CLIP associating protein 2)
- Ric3 (RIC3 acetylcholine receptor chaperone)
- Map1lc3b (microtubule-associated protein 1 light chain 3 beta)
- C1qtnf12 (C1q and tumor necrosis factor related 12)
- Gabpb2 (GA repeat binding protein, beta 2)
- Efnb2 (ephrin B2)
- Ccl19 (C-C motif chemokine ligand 19)
- Il17rc (interleukin 17 receptor C)
- Cnot4 (CCR4-NOT transcription complex, subunit 4)
- Smc6 (structural maintenance of chromosomes 6)
- Uty (ubiquitously transcribed tetratricopeptide repeat containing, Y-linked)
- Coq8a (coenzyme Q8A)
- Peli1 (pellino 1)
- Ube3a (ubiquitin protein ligase E3A)
- Saxo2 (stabilizer of axonemal microtubules 2)
- Nop56 (NOP56 ribonucleoprotein)
- Galntl6 (UDP-N-acetyl-alpha-D-galactosamine:polypeptide N-acetylgalactosaminyltransferase-like 6)
- Slf1 (SMC5-SMC6 complex localization factor 1)
- Ints6 (integrator complex subunit 6)
- Ntm (neurotrimin)
- Elmod3 (ELMO/CED-12 domain containing 3)
- Cacul1 (CDK2 associated, cullin domain 1)
- Cplane1 (ciliogenesis and planar polarity effector 1)
- Piwil2 (piwi-like RNA-mediated gene silencing 2)
- Arg2 (arginase type II)
- Birc6 (baculoviral IAP repeat-containing 6)
- Dmtf1 (cyclin D binding myb like transcription factor 1)
- Rnf20 (ring finger protein 20)
- Sf3b6 (splicing factor 3B, subunit 6)
- Rfx4 (regulatory factor X, 4 (influences HLA class II expression))
- Ralgapa1 (Ral GTPase activating protein, alpha subunit 1)
- Cln3 (CLN3 lysosomal/endosomal transmembrane protein, battenin)
- Iffo2 (intermediate filament family orphan 2)
- Smox (spermine oxidase)
- Hsd17b10 (hydroxysteroid (17-beta) dehydrogenase 10)
- Ankrd52 (ankyrin repeat domain 52)
- Map3k12 (mitogen-activated protein kinase kinase kinase 12)
- Limch1 (LIM and calponin homology domains 1)
- Scaf8 (SR-related CTD-associated factor 8)
- Sbk1 (SH3-binding kinase 1)
- Nup214 (nucleoporin 214)
- Ifna14 (interferon alpha 14)
- Enox1 (ecto-NOX disulfide-thiol exchanger 1)
- Fastkd1 (FAST kinase domains 1)
- Btbd19 (BTB domain containing 19)
- Mapk6 (mitogen-activated protein kinase 6)
- Timp4 (tissue inhibitor of metalloproteinase 4)
- Lrrc3 (leucine rich repeat containing 3)
- Grik2 (glutamate receptor, ionotropic, kainate 2 (beta 2))
- Kdm6a (lysine (K)-specific demethylase 6A)
- Gria1 (glutamate receptor, ionotropic, AMPA1 (alpha 1))
- Epyc (epiphycan)
- Cldnd1 (claudin domain containing 1)
- Cdadc1 (cytidine and dCMP deaminase domain containing 1)
- Npas2 (neuronal PAS domain protein 2)
- Ggnbp2 (gametogenetin binding protein 2)
- Zw10 (zw10 kinetochore protein)
- Rabgap1l (RAB GTPase activating protein 1-like)
- Smad1 (SMAD family member 1)
- Pkp2 (plakophilin 2)
- Urm1 (ubiquitin related modifier 1)
- Soat1 (sterol O-acyltransferase 1)
- Mrpl48 (mitochondrial ribosomal protein L48)
- Ric8a (RIC8 guanine nucleotide exchange factor A)
